Set: CPC006 SNGM 6H-tyrphostin ag 1478-56.78
Species: Homo sapiens
Database: Enrichr library LINCS L1000 Chem Pert
Set type: genes differentially expressed after treatment with a drug or compound
Resource: https://clue.io/

Up-regulated or higher (83):
ABCC3 ABI2 ACKR4 AGFG2 AKR1C2 APOC4 ART3 ASGR2 ASRGL1 ASS1 ATP6V0C ATP9A BAX BIRC3 BLVRA BRCA2 C6orf47 CACNA1D CASP1 CBLL1 CCDC25 CCL25 CDKN2D CEACAM5 CHN1
CIB2 CNPPD1 CYB5B CYP3A43 DDX27 DHCR7 DHRS12 DNAH3 DNMT3L EIF3A EPOR EYA2 FAM66D FBXL12 FLT1 FRZB FZD5 GAR1 GFUS GGCX GNG5 GREM2 GYG2 H3-3B HEATR1
HMOX2 IFNA2 ITCH ITFG1 JUN KCNA6 KIAA0753 KRT84 LEF1 LHCGR MAGI1 ME2 MNAT1 MPC2 NDUFS2 NFKB2 NOL7 NOP14-AS1 NRP2 NRSN2 OPLAH ORC1 OXA1L PPBP RETREG2
TP53BP1 TRIM13 UNC93B1 VAPB ZNF783 ZNHIT2 ZSCAN12 ZYX

Down-regulated or lower (125):
CCHCR1 CALU HFE PSME4 HCN2 BIRC7 ACAA1 BLTP1 ACSBG1 SH3BP5 EN2 GAL ITGB3BP API5 GOLGA1 CARMIL1 CA4 CCL2 AQP1 CHRNA5 AP1M2 BBIP1 CAPN10 IKBKB EML3
IL15 RRN3 GMNN HNRNPAB APBB2 CPOX CCDC33 ZNF586 FAM50A FUBP1 IDUA GAPDH LINC01565 CCR9 ARHGAP25 FAM13A THAP12 AKR1B1 CDC40 CDH17 DDX10 ATP2B1 H2BC8 NPAS2 PCLAF
IGFBP1 NAV2 MCTP1 CEP131 LPGAT1 AHR BSPRY CEP85 CCL5 DPF2 BICD2 ARID4A JPT2 CREB3L1 ATP6V0E2 ASIC2 HBB RUVBL1 EIF4E2 GINS4 DTNA FAM149B1 HLA-DMA EMSY GAS2
AFF1 DNAI2 CLOCK FOXN3 CENPC HDAC6 CCDC30 TCTN1 KCNQ2 GATA1 DGCR6L NPR2 HAVCR1 ADAMTS7 EHMT1 NPR1 DRAM1 SMNDC1 PSG3 H4C4 CLN8 SNX13 ATXN2L IFI44L CEP104
ARHGEF4 RGS10 GPD2 ARHGEF16 ARHGAP28 ANXA10 HLF ANXA11 CDC16 ABCA6 KLF9 CEP72 IPO9 TSKU HLTF DEPDC5 CHD8 IPO13 ADAM17 EIF2B3 ASPN DMAC2 ABCA5 GSK3A NUDT21
